Gene set: BD-99-DU20_0.1uM
Species: Homo sapiens
Database: Harmonizome dataset NIBR DRUG-seq U2OS MoA Box Gene Expression Profiles
Description: Dose=0.1uM, 2-(furan-2-yl)-4H-3,1-benzoxazin-4-one, Elastase inhibitor targeting CELA1 (Novartis, 296003)
Link: https://pubchem.ncbi.nlm.nih.gov/compound/296003
Set type: drug perturbation
Association: gene-drug perturbation associations by differential expression of gene following drug perturbation
Measurement: gene expression by RNA-seq

Increased expression (1):
TIMM8B
